CPC007 PC3 6H-ncgc00188536-01-10.0
Homo sapiens, Enrichr library LINCS L1000 Chem Pert

Set type: genes differentially expressed after treatment with a drug or compound
Resource: https://clue.io/

Up-regulated or higher (174):
NPHP4, SYK, ATP5F1D, CD44, H4C4, NPEPL1, GPR107, INKA2, EML3, ENTREP3, WDR26, EN1, PHKB, HNF4G, CCND1, SIRT3, HSP90B1, TRIM13, TFDP1, CEP72, CCDC59, CEP104, PAGR1, TAF1A, HEBP1,
SNHG20, HFE, ZNF586, RFPL2, ESR1, GRIK1, PRCP, GTF3C5, CALU, PHGDH, UTP14A, ARID5B, REEP5, CCNA2, RPA1, PRB1, RIMS2, CACNA1I, PPCDC, ARSD, AKAP8L, MELK, EIF1AX, FOXC2, FZD3,
BCL7C, PRY, APOE, CHMP4A, DNAAF2, HEMK1, RNASEH2A, PLXNA1, ABR, DYRK2, DICER1, MPIG6B, C11orf71, NREP, KIF5C, GLRA3, AURKA, CCKBR, GPR22, SMC1A, GLP2R, PPP1R14B, MAU2, ATP1A1, EI24,
EMC7, P4HA2, DGCR11, ARL6IP1, BSPRY, AKAP9, C1orf116, EGFR, DUSP5, RASA1, C2orf42, RASL12, RGS5, DPM2, FAIM, CBLL1, CA4, CACNG5, REEP4, SMNDC1, DNAH6, CLN3, RFX1, GTF2E2, APOOL,
ELF5, PTBP2, PTPRF, ACSF2, C5, HLTF, AGO2, GCFC2, ARHGAP33, TCP10L3, CCL25, CCR9, HDGFL3, H2BC4, ODR4, ATP5MJ, ACAN, DYSF, PLXDC1, ETV2, ERLIN1, CNMD, CAPN10, PNP, ARHGAP35,
ATP2C1, RPL18, HSPH1, PLSCR2, CCDC25, FAM168B, KAT7, SUB1, ADH5, GINS2, CHMP6, HADHA, ADD3, SLC25A16, NPTX1, COPZ2, DBH, NPC1, RAD50, JPT2, ADAM11, AK2, SLC27A3, HOMER2, HSD17B11,
ZNF148, UBE2C, RAMP2, DCTD, CRBN, ADAMTS7, TMEM97, IL16, IGHM, NPTN, AP2S1, CNTN1, ARL4D, SPAG7, BIN2, NFIB, SLC29A1, CCND2, KHDRBS3, SMYD3, RITA1, HDAC6, POLG2, CACNG4

Down-regulated or lower (34):
ACSBG1, AKAP1, ALDH7A1, ASS1, B4GALT1, BBLN, BUB1, CD27, CHN2, CNOT7, CRLF1, CYB5R4, DAB1, DICER1, ETHE1, FAHD2A, FOXG1, KAT8, KATNA1, LPGAT1, LSR, NGRN, NUP133, PTH, RFC5,
RUVBL1, RXYLT1, STAT5B, TNFRSF21, TPD52L2, ZNF783, ZNF79, ZNHIT2, ZNHIT6
